Organism: Homo sapiens
Source: Harmonizome dataset Tahoe Therapeutics Tahoe 100M Perturbation Atlas
Set type: drug perturbation
Association: gene-drug perturbation associations by differential expression of gene following drug perturbation
Measurement: gene expression by RNA-seq

Increased expression (100):
- IGF2 (insulin like growth factor 2)
- TEX14 (testis expressed 14, intercellular bridge forming factor)
- PTPRK (protein tyrosine phosphatase receptor type K)
- MYH9 (myosin heavy chain 9)
- C3 (complement C3)
- TMSB4X (thymosin beta 4 X-linked)
- RPL12 (ribosomal protein L12)
- FTH1 (ferritin heavy chain 1)
- CALM2 (calmodulin 2)
- RACK1 (receptor for activated C kinase 1)
- PEG10 (paternally expressed 10)
- RPLP2 (ribosomal protein lateral stalk subunit P2)
- ZC3H3 (zinc finger CCCH-type containing 3)
- MAP1B (microtubule associated protein 1B)
- CSDE1 (cold shock domain containing E1)
- RPS29 (ribosomal protein S29)
- RPL19 (ribosomal protein L19)
- CACNG2 (calcium voltage-gated channel auxiliary subunit gamma 2)
- RPS12 (ribosomal protein S12)
- HSP90AA1 (heat shock protein 90 alpha family class A member 1)
- VPS72 (vacuolar protein sorting 72 homolog)
- POTEF (POTE ankyrin domain family member F)
- RPS6 (ribosomal protein S6)
- RPS11 (ribosomal protein S11)
- CANX (calnexin)
- HNRNPH1 (heterogeneous nuclear ribonucleoprotein H1)
- GNAS (GNAS complex locus)
- NUCKS1 (nuclear casein kinase and cyclin dependent kinase substrate 1)
- CCNI (cyclin I)
- RPL37A (ribosomal protein L37a)
- FLNA (filamin A)
- SET (SET nuclear proto-oncogene)
- NBDY (negative regulator of P-body association)
- IER2 (immediate early response 2)
- RPL8 (ribosomal protein L8)
- FN1 (fibronectin 1)
- AKAP12 (A-kinase anchoring protein 12)
- CALR (calreticulin)
- XRCC6 (X-ray repair cross complementing 6)
- YBX1 (Y-box binding protein 1)
- RPS16 (ribosomal protein S16)
- JUN (Jun proto-oncogene, AP-1 transcription factor subunit)
- RPS4X (ribosomal protein S4 X-linked)
- ARL6IP1 (ARL6 interacting reticulophagy regulator 1)
- DNAJC5 (DnaJ heat shock protein family (Hsp40) member C5)
- SFTPA2 (surfactant protein A2)
- B2M (beta-2-microglobulin)
- KRT8 (keratin 8)
- RPL30 (ribosomal protein L30)
- RPS8 (ribosomal protein S8)
- HNRNPA2B1 (heterogeneous nuclear ribonucleoprotein A2/B1)
- S100A10 (S100 calcium binding protein A10)
- EIF1 (eukaryotic translation initiation factor 1)
- DCBLD2 (discoidin, CUB and LCCL domain containing 2)
- SFPQ (splicing factor proline and glutamine rich)
- RPL26 (ribosomal protein L26)
- SQSTM1 (sequestosome 1)
- MYL12B (myosin light chain 12B)
- HMGA1 (high mobility group AT-hook 1)
- IER3 (immediate early response 3)
- TPM3 (tropomyosin 3)
- ACTR2 (actin related protein 2)
- YWHAB (tyrosine 3-monooxygenase/tryptophan 5-monooxygenase activation protein beta)
- RPL11 (ribosomal protein L11)
- HNRNPA3 (heterogeneous nuclear ribonucleoprotein A3)
- RPS15 (ribosomal protein S15)
- DDX56 (DEAD-box helicase 56)
- EIF4G2 (eukaryotic translation initiation factor 4 gamma 2)
- PABPC1 (poly(A) binding protein cytoplasmic 1)
- YWHAZ (tyrosine 3-monooxygenase/tryptophan 5-monooxygenase activation protein zeta)
- TPT1 (tumor protein, translationally-controlled 1)
- DEK (DEK proto-oncogene)
- RPL9 (ribosomal protein L9)
- KRT18 (keratin 18)
- TMSB10 (thymosin beta 10)
- RPS17 (ribosomal protein S17)
- TM9SF3 (transmembrane 9 superfamily member 3)
- MAP1LC3B (microtubule associated protein 1 light chain 3 beta)
- LOC112694756 (uncharaterized LOC112694756)
- NME2 (NME/NM23 nucleoside diphosphate kinase 2)
- RPS21 (ribosomal protein S21)
- MT2A (metallothionein 2A)
- RBPJ (recombination signal binding protein for immunoglobulin kappa J region)
- ANKRD10 (ankyrin repeat domain 10)
- SLC38A1 (solute carrier family 38 member 1)
- PNISR (PNN interacting serine and arginine rich protein)
- HSPD1 (heat shock protein family D (Hsp60) member 1)
- DSTN (destrin, actin depolymerizing factor)
- ENO1 (enolase 1)
- HNRNPA1 (heterogeneous nuclear ribonucleoprotein A1)
- MATR3 (matrin 3)
- HNRNPK (heterogeneous nuclear ribonucleoprotein K)
- CALM1 (calmodulin 1)
- HSP90B1 (heat shock protein 90 beta family member 1)
- CSPP1 (centrosome and spindle pole associated protein 1)
- RPL23 (ribosomal protein L23)
- NAP1L1 (nucleosome assembly protein 1 like 1)
- TGM2 (transglutaminase 2)
- EEF2 (eukaryotic translation elongation factor 2)
- APLP2 (amyloid beta precursor like protein 2)

Decreased expression (100):
GAPDH PDE4D EFNA5 RORA PSD3 GBE1 NDRG1 ERO1A NKD1 SERPINE1 PDE10A RAP1B PLOD2 ASPH FLNB NALF1 FNDC3B NFAT5 MYO1E ROBO1 PTPRM GPC6 MYCBP2 DST NCOR1
PUM2 AKAP13 PITPNC1 ERRFI1 PRKCA SGIP1 ADARB2 SEC31A NAV2 PCCA NIPBL NAMPT KANSL1 ZBTB20 ANKRD11 DSCAM ANKRD12 PCBP3 SETD5 VCL NSMCE2 CD55 FGF14 PTPRN2 RAD51B
PTPN12 SND1 HSPA5 ASH1L VMP1 MBNL2 HELZ FBXO11 DOCK4 INTS6 TRIO GRIK1 STAG2 PARD3 SMYD3 FNIP1 MED13L TXNRD1 VIM ELL2 MAML2 JMJD1C SYAP1 PTK2 NUFIP2
RPS19 RTN4 KTN1 YWHAE HNRNPC AFDN CTNNA1 EXT1 ATXN1 FTL NPM1 HDLBP TBC1D22A PRRC2C EGR1 CDH13 ROBO2 CUX1 NPAS2 FNDC3A GOLGA4 PDIA6 PTMA HSP90AB1 BPTF

Set: Dinaciclib_NCI-H596
Dinaciclib perturbation in NCI-H596 cell line (Tahoe Therapeutics)
